Trametinib (DMSO_BT-474
Homo sapiens, Harmonizome dataset Tahoe Therapeutics Tahoe 100M Perturbation Atlas

Trametinib (DMSO perturbation in BT-474 cell line (Tahoe Therapeutics)

Set type: drug perturbation
Association: gene-drug perturbation associations by differential expression of gene following drug perturbation
Measurement: gene expression by RNA-seq

Increased expression (100):
ZMYND8, CEP250, TENM2, HNRNPA2B1, PBX1, FBXL20, DTNA, NAMPT, SAMD12, RAD51B, YPEL2, SYNE2, KMT2C, TRPC4AP, ATP8B1, AGAP1, PRLR, DSPP, ZNF292, GRB10, NAALADL2, LUC7L3, LARGE1, EXOC4, UNC13B,
MDM2, IMMP2L, GMDS, BCAS3, PTMA, FNBP1L, SHANK2, HNRNPU, FOXN3, PPP6R3, ENAH, ALCAM, GSDMB, UBR5, ERBB4, BBX, CCSER1, NEBL, RERE, PTPRN2, MSI2, MYH9, PRELID2, AUTS2, SEPTIN11,
CLTC, PGM2L1, DIP2C, TMEM123, GSE1, DHRSX, DSCAM, ZBTB20, ZFHX3, IGF1R, NDUFAF6, ANK3, SMG1, TOP6BL, TPD52, ACSL1, MACROD2, DENND1A, CTNND1, HNRNPC, ESRRG, GBE1, AFF1, TBC1D9, CANX,
UQCC1, FOXO3, FAAH2, TMCC1, CCNY, FAM168A, FHIP1A, CBFA2T2, ITCH, TNFAIP2, MYO10, DYNC1H1, AMPD3, HELZ, GNPDA1, LRBA, RPS6KA5, P4HA1, CTNNA1, KMT2E, NDRG1, TBC1D5, EHMT1, NCAM2, ANKRD12

Decreased expression (100):
ABCC3, ASPH, RPL23, RPL19, THSD4, ANKRD36C, SMYD3, NTN4, SLC38A1, CCND1, ITGA3, SRCIN1, ITGA2, CEMIP, RAB22A, GAPDH, YWHAB, FTH1, RPS6KA3, ST3GAL1, FNDC3A, PHLDB2, RARRES1, DOCK5, MT2A,
TMSB10, SERPINB4, S100A9, CATSPERB, EGR1, SERPINB3, TNIK, TMEM45B, GLCCI1, VMP1, S100A14, CALM1, S100A8, EXT1, OSMR, ANXA2, UGCG, CYP1B1, ACTG1, GPRC5A, AREG, LOC112694756, PLCB1, LOC102724023, SYTL2,
NT5C2, AHR, SERPINA3, DUSP4, ATP2B1, TMEM165, CD55, POTEF, ITGB6, ITGB1, NRIP1, SPTSSB, ELL2, HMGCS1, PMEPA1, MYL12A, ERO1A, BAIAP2L1, S100A6, TXNRD1, GDPD1, SAMD5, INSR, RESF1, ADGRG6,
TNFAIP8, UBAP1, ABHD17C, MYOF, SEMA3C, SMAD3, NCOA7, SDC4, SMIM14, TSC22D2, UBE2H, NPC1, DYNLRB1, KRT7, MAP7, RAI14, NFKBIZ, BZW1, EPAS1, LIMCH1, RPL35A, RICTOR, SOS2, CD63, MYL12B
